# Comparative Cables2-Deficient Epiblast-Like Epilcs GSE120366 1

Organism: Mus musculus
Source: Enrichr library RNAseq Automatic GEO Signatures Mouse
Set type: genes differentially expressed between conditions of a GEO RNA-seq study

Up-regulated or higher (250):
Kif18b, Cdkn1a, Lama3, Dapk1, Utp20, Ddit4l, Ptprs, Arhgef4, Arl8a, Midn, Arhgef40, Fam222a, Hspa5, Zdbf2, Cbr3, Dscaml1, Igf2bp2, Nopchap1, Dhx16, mt-Nd5, Celsr1, Serinc3, Cyyr1, Bclaf1, Mtcl1,
Ripk4, Gm28635, Cldn6, Plekhg1, Map3k9, Chst1, Canx, Nhsl3, Fgf5, Glrx3, Ddr1, Zfp365, Cpz, Inf2, Prpf8, Kif21a, Gask1b, Celf5, Hmga2, Sytl1, Acot1, Prrg4, Rb1, Ano3, Rhob,
Synm, Ahnak2, Rps27l, Mycn, Lamb1, Gm37102, Lrp1, Tap1, Reg2, Nodal, Pign, Gm17131, Kif1c, Pom121, Foxd3, Cripto, Zmat3, Znrd2, Igdcc4, Hip1, Fem1b, Klf13, Top3b, Dop1b, Vcan,
Ncoa5, Spen, Fermt1, Wdr35, Sall2, Pa2g4, Inka2, Fem1a, Ak1, Zc3h4, Pop1, Grip1, Tmem63b, Dbnl, Atxn1, Ercc5, Sfn, Mapkapk3, Ifitm3, Abcb1b, Rps24, Mast4, mt-Co1, Fat1, Iqgap1,
Trio, Gm17132, Atp1a3, Pphln1, Atp5po, Mcm3ap, Cep170b, Gm13552, Lefty1, Ccdc86, Cmah, Serpine2, mt-Nd1, Odf2, Gm21596, Vgf, Caps2, Cnga3, mt-Atp8, Dido1, AC182748.3, Alox5, Rpl19, Pou3f1, Ephx1,
Perp, Jade2, Sulf1, Psrc1, Scaf4, Alyref, Sdc4, Ppp1r14a, Snf8, Coq4, Ass1, Thyn1, Aldh4a1, Abhd4, Susd6, Tulp4, Taf7l, Aldh2, Inpp5d, Prr12, Trim8, mt-Nd4, App, Tpk1, Phf3,
Neb, Mtcl2, Aqr, Gtse1, Dennd1b, Gm3052, Tmem127, Ckap2, Pid1, Bscl2, Cemip2, Crip2, Pabpc1, Arap2, Mlec, Trp53i11, Sulf2, Pycr2, Cd81, Notch3, Pitpnm2, Nfatc2, Ccdc107, Grhl2, Focad,
Arhgap8, Hsp90b1, Gm28661, Ccng1, Gm28437, Knop1, Rbm17, Ythdf1, Dlg5, mt-Nd2, Lefty2, Cox5b, Sgsm2, Rnf169, Zfp385a, Trp73, Gm42927, Traf4, Rnf213, Plk2, Dcxr, Phlda3, Pierce1, Pmm1, Rev1,
Plxdc2, Mdm2, Gtf3c1, Srsf6, Ptk7, Cpped1, St14, Cbarp, Dnaja1, Sack1h, Ptpn14, Map3k20, Tubb4b, Pnma6e, Rap2b, mt-Nd6, Foxo3, B430305J03Rik, Neurod1, Tubb6, Slc5a1, Mcam, Ptk2b, Lrrfip1, Brix1,
Kif1a, Grb10, Gadd45g, Apaf1, Nomo1, Dcaf4, Shisa6, Umps, GM21897, Arhgap23, Tmtc3, H2aj, Cercam, Eng, Dll3, Sp6, Pim2, Frmd8, Ndn, Trp53inp1, mt-Cytb, Ptp4a3, Btg2, Sord, Dab2ip

Down-regulated or lower (250):
Aars1, AC132444.6, Adam19, Adamts9, Adgra2, Adgrl1, Adipor2, Akr1b1, Aldh18a1, Alpl, Amfr, Anxa11, Apela, Arhgef18, Ark2c, Arrdc2, Ash2l, Asns, Atp1b1, Atp6v1b2, Bcam, Bcat1, Bltp2, Bnc2, Bnip3,
Brk1, C2cd5, Cables2, Calu, Capns1, Capza2, Casp3, Ccdc136, Cct7, Cd9, Cdh1, Cdh3, Cdkn1b, Cdt1, Cdyl, Chac1, Clmb, Cnbp, Cnot1, Cobl, Col4a1, Colgalt1, Cops7a, Coro2b, Cxcl12,
Cyb5b, Dcaf15, Ddx19b, Dhodh, Dhps, Dlc1, Dusp11, Dusp4, Efnb2, Ehmt2, Eif4a2, Eif4b, Eif4ebp1, Eif4g3, Ensa, Epas1, Epb41l2, Esrrb, Etnk1, Etv4, Ezh2, Fads1, Fam3c, Fcsk, Fkbp4,
Fnta, Ftl1, Fto, Gadd45a, Gapdh, Gars1, Gatad2a, Gfpt1, Gipc1, Glg1, Gli2, Gm10359, Gm12226, Gm12671, Gm21092, GM21962, Gm42669, Gm45038, Gnpat, Gpd2, Gpt2, Gtf2e2, H2ac4, H2bc12, H2bc3,
H2bc8, H4c11, H4c4, Herpud1, Hibadh, Hk2, Hmox1, Iffo2, Ing1, Insig1, Ipo8, Itga5, Itga6, Itpr1, Kirrel1, Klhl13, Kras, Ldhb, Lifr, Lonrf1, Lrp2, Lrp6, Lss, Macroh2a1, Map2k7,
Pcm1, Mbtps1, Mcm2, Mest, Mkrn1, Mov10, Ms4a6d, Msmo1, Mt2, Mthfd2, Mtmr14, Mtmr7, Mtus1, Mvd, Myh9, Mymx, Nanog, Nav2, Ncapd2, Ncoa3, Ndnf, Necap1, Nfe2l1, Nfkb1, Nid2,
Noct, Myc, Nqo1, Nr0b1, Nup205, Nup210, Nupr1, Osbpl3, Paip2b, Pdk1, Pdp2, Peg10, Pfkp, Phb2, Phc1, Pipox, Pla2g6, Plekha2, Plekha8, Pnpla6, Pnpla8, Polr1a, Polr2c, Ppfibp1, Ppp4r2,
Prag1, Prmt7, Ptms, Rad23a, Raf1, Rarg, Rbpj, Rbsn, Rex1bd, Rhoc, Rmnd5a, Rpl32, Rps21, Rybp, Samd1, Scd1, Scd2, Serbp1, Setd5, Sfrp1, Spp1, Shq1, Sinhcaf, Slc16a3, Slc20a1,
Slc25a13, Slc25a15, Slc29a1, Slc2a1, Slc2a3, Slc38a4, Slc3a2, Slc6a6, Slc7a5, Slc7a6, Smg5, Smo, Snd1, Sox1, Sox4, Spg7, Srebf2, Suclg2, Tcf25, Tcfl5, Tecr, Tet2, Tfcp2l1, Tfrc, Tm7sf3,
Tmem161a, Tmem209, Tmem72, Tnks, Tnpo2, Tnpo3, Tpi1, Tspan9, Tulp3, Txnip, Uba3, Upf1, Upp1, Usb1, Usp28, Usp5, Wwc2, Zc3hav1, Zfp516, Zfp568, Zfp57, Zfp697, Zfp956, Znf41-ps, Znrf2

Study: GSE120366
